Organism: Homo sapiens
Source: Enrichr library LINCS L1000 Chem Pert
Set type: genes differentially expressed after treatment with a drug or compound
Resource: https://clue.io/

Up-regulated or higher (3):
ADRA1A, BAIAP3, PTK2B

Down-regulated or lower (5):
ASPH SLC26A1 APOC4 CLPP OXCT1

Set: CPC001 VCAP 6H-heat hydrochloride-10.0
